ASB8
Homo sapiens, CM4AI KOLF21J CRISPRi Gene Perturbation Atlas, Harmonizome

Up-regulated genes (290):
PNMA8B, GPR151, OR2F1, KRABD1, MT1M, ALDH1A1, ARHGAP15, ABCC3, LRRIQ3, SPINK1, ZAP70, IL1RN, RFFL, CHRNA10, TMPRSS7, TMEM176A, APOL2, TCIM, NPAP1, CARD16, NFE2, LTB, PKP1, LPA, MIMS2,
CCR8, GLIS1, ITGB2, SLMAP, KCNE1, GPR6, OVOL1, KLHL33, SCRT1, ARSI, C3AR1, PIP5K1B, TMEM196, ERCC1, CCR9, IL32, LGI1, ESPL1, ZNF737, ECE2, KNOP1, IFNL4, EIF3CL, USH1G, CD86,
PSTPIP1, SDHB, TMEM120A, WNT9B, TBPL2, C2orf66, ADAM8, PDYN, APP, ARGFX, STAMBP, SERPINA11, PRB4, CD200R1L, BTLA, TMC6, GOLGA8S, LYPD6, PROZ, IGFBP1, MIIP, SULT1A4, SNAI2, TAS2R39, ADAM2,
SHQ1, SPINK9, SLC44A4, DRICH1, IFIT1B, NPPB, INTS3, LINGO2, ADH1A, SLC7A13, AWAT1, CNKSR2, TNFSF13, LRRC32, FAM177B, P2RX1, PHF12, COPZ2, CABLES2, ANXA8, KLHL1, PPP1R3D, MMP19, SHCBP1L, GRIN3A,
MAU2, MYF5, CYP4Z1, TAP1, WBP11, MS4A12, IFFO2, GOLGA8H, RAB6D, KLHL10, TCEAL3, FBXO39, ADAT3, DDX31, MRLN, DQX1, EMB, GLT1D1, NCF2, STAC, HRG, OR52P1, VGLL3, NKX2-2, DENND5A,
AKR1C2, ZFYVE1, WNT8B, ZYX, CBLIF, PRR22, POTEJ, LRRC15, GATA6, PCDHGA4, APBB1IP, GPR75, EIF4EBP2, GSTA1, LAMB2, NMBR, TM4SF20, CERS4, SNX31, CMC1, ADRB1, IL40, DNAAF3, GNA11, CPSF4L,
CLDN18, NKPD1, SAA2, IL11, UCN3, TFDP2, ITPKB, RNASE6, CCDC187, GLOD5, PHLPP1, GPD1, UTRN, RAD9B, EHBP1L1, OR2A42, SAPCD1, VSX2, EPB42, IRF8, USP13, PTGIS, SCX, ANKS4B, MGP,
DPPA3, SPATA31H1, NSD2, MYO7B, PSMD14, NR1I3, KLC4, GSTT2, EXOC1L, GPR146, DUSP9, PCDHA13, KCNJ2, RAB12, TAS2R60, ABCA4, CWH43, TIGIT, CPNE5, SPMIP10, HJV, PDZD8, ST6GALNAC1, MEIS1, TRAF6,
TMEM151A, TRIM77, GOLGA8T, CLEC14A, MMP12, NEURL3, RASGRP2, CHMP4B, RAG2, THOC2, JAM2, TNS4, SLC26A4, ACTL10, CATIP, HCRTR2, RHOJ, ALX4, SMYD3, FBXW11, HSPG2, JAKMIP2, OTOS, SCAF4, LY6L,
TNFRSF13B, SLC31A2, PLEKHG7, CIMIP4, SERPINC1, TBXA2R, FGD4, AZGP1, MYH6, MGLL, PAGE4, IL1A, PLEKHS1, IL6, ASCL2, LGI3, METTL21C, CD160, FCMR, RIC8B, IGFL2, AJM1, ADRA1B, CLXN, MPZL2,
C1orf162, TBXT, AQP10, SLC22A9, SPAM1, TRPV2, TMPRSS13, DENND2B, NLRP8, KCTD1, ADCY5, LY6G5C, HBA1, CARMIL3, MC5R, DAW1, OPTC, OTP, GALNT15, AWAT2, THEMIS, C2CD4B, RAB3GAP1, ODAPH, BBS10,
APOB, CROCC, C1orf50, FOSB, MYT1L, OTUD6A, RAD21L1, LCP2, MYOCOS, ERICH6, PRAP1, POLQ, NTRK1, BRINP3, COX6A1
